Organism: Homo sapiens
Source: CM4AI KOLF21J CRISPRi Gene Perturbation Atlas, Harmonizome

Up-regulated genes (249):
HSPA1L, CHAT, LOC107986837, XPO1, LRRC74A, GNG8, TGM4, CPNE6, DERA, OPRM1, FYN, VRK2, PSPH, GALNT16, IFITM10, SLC2A5, LRTM3, OR2A5, CAAP1, PEBP4, GAS2L2, MYCT1, MROH5, AKAIN1, ESAM,
SPINK6, HTR1B, ITGBL1, DRC1, DNAAF1, SIX2, RPRM, SIGLEC15, GNRHR, PCDHA7, VASH2, CNTF, CEACAM6, MROH7, AVP, RBBP8NL, TBC1D3L, BFSP2, CEP295NL, PRR20G, MIA, RNF222, DIRAS3, HSD3B2, NAPB,
PTH2R, MSRB3, MTMR4, ZNF98, RASEF, PPM1B, SEMA4F, PROM2, ATP13A4, BMP3, SIAH1, TNMD, AMBP, ADAMTS19, MAGEB3, TSHZ1, BIN2, C17orf113, HKDC1, KLHL9, PSMC2, FBXW4, FGF9, GRAMD4, TBPL2,
CLDN34, SIPA1L3, DNAJC22, TNFRSF6B, SERPINA1, AKR1B15, LONRF3, LHX6, VXN, NR2C1, POFUT1, KLHL33, XKR3, RFPL2, CCNY, KASH5, SLC26A1, DSG1, ANGPTL3, LMNTD1, SYCP2, DAPP1, C9, MGAM, NDUFAF7,
S100P, ARRDC5, IL6, ASB7, KIF23, DPEP2, TAF9B, C1orf232, TLR10, MPP4, ENPP5, CIDEC, CDKN2A, PLB1, MYL4, FIGLA, TMEM52B, STX11, INCENP, AFG1L, ASB10, NGB, S100A2, SLC29A4, IL12RB1,
BIRC7, MRPL20, TRIM15, GRAPL, AMER3, HPRT1, FMOD, NAT16, LEP, TPD52L1, SPACA7, CREM, FXR1, CTXN2, POTEJ, DNAJB12, CCIN, CYP39A1, HMX3, MUC6, LCP2, CIMIP2C, PLA2G2A, HTR2B, TREX2,
CFAP157, CHRNB3, CD93, FAM240B, KCNJ8, SLC37A3, ROM1, TEX13D, TMPRSS3, ARMC7, SCN8A, GTPBP8, OR4E2, FAM236A, PIWIL2, RIPPLY2, SAG, SRL, CIPC, FBXO34, OTUD7A, FGF21, SANBR, SEMG1, SLC22A7,
ARLN, B3GNT8, ALDH8A1, OTOA, ARHGDIB, UGT1A10, PPP1R7, CHRNA6, CGB2, PALM2AKAP2, CELF3, ADCY3, LIX1, RSPH6A, RMI1, RNF224, ACE2, C5orf34, PRKG2, GLTPD2, HIGD1B, FGF10, DNASE1L3, COL2A1, SETBP1,
LIPK, LDB3, FPR3, MCM10, NEURL1B, TBXA2R, SAA4, OR2A7, AXDND1, SPEM1, ZDHHC18, RETREG3, PDE7B, GABRR2, UPK3A, CCR4, ASB15, CLRN1, ZNF556, RTBDN, SP6, PCDHGB2, PTGDS, HBZ, CYP4F22,
ACY3, PDCD1, CARD18, PSMA5, PAGE4, CLDN22, PSG4, UBE2L5, CIMAP1D, DEFB106B, AGTR1, UBXN10, H2BW2, ASB12, CLEC4C, CLDN2, STS, DBH, PRDM13, TRIM2, LILRA6, MIF4GD, RAB42, UVSSA

Silenced gene: TCEA1
